# atropine oxide-4476

Organism: Homo sapiens
Source: Harmonizome dataset CMAP Signatures of Differentially Expressed Genes for Small Molecules
Set type: small molecule perturbation
Association: gene-small molecule associations by differential expression of gene following small molecule perturbation
Measurement: gene expression by microarray

Increased expression (100):
- ACE (angiotensin I converting enzyme)
- ACE2 (angiotensin converting enzyme 2)
- ADAMTS5 (ADAM metallopeptidase with thrombospondin type 1 motif 5)
- ADGRG1 (adhesion G protein-coupled receptor G1)
- AIRE (autoimmune regulator)
- AKAP8L (A-kinase anchoring protein 8 like)
- AP4S1 (adaptor related protein complex 4 subunit sigma 1)
- ARHGAP35 (Rho GTPase activating protein 35)
- BAAT (bile acid-CoA:amino acid N-acyltransferase)
- CA9 (carbonic anhydrase 9)
- CACFD1 (calcium channel flower domain containing 1)
- CALML3 (calmodulin like 3)
- CARD10 (caspase recruitment domain family member 10)
- CD58 (CD58 molecule)
- CHRNB2 (cholinergic receptor nicotinic beta 2 subunit)
- CNR2 (cannabinoid receptor 2)
- CROCCP3 (CROCC pseudogene 3)
- CUZD1 (CUB and zona pellucida like domains 1)
- DNAJB5 (DnaJ heat shock protein family (Hsp40) member B5)
- DOCK10 (dedicator of cytokinesis 10)
- DTNA (dystrobrevin alpha)
- EGR1 (early growth response 1)
- ELF5 (E74 like ETS transcription factor 5)
- FCGR2C (Fc gamma receptor IIc (gene/pseudogene))
- FGFR4 (fibroblast growth factor receptor 4)
- FKRP (fukutin related protein)
- FMO2 (flavin containing dimethylaniline monoxygenase 2)
- FRS3 (fibroblast growth factor receptor substrate 3)
- FXYD7 (FXYD domain containing ion transport regulator 7)
- GLP1R (glucagon like peptide 1 receptor)
- GNL3LP1 (G protein nucleolar 3 like pseudogene 1)
- GNRH2 (gonadotropin releasing hormone 2)
- GREB1L (GREB1 like retinoic acid receptor coactivator)
- GRIK5 (glutamate ionotropic receptor kainate type subunit 5)
- GRK5 (G protein-coupled receptor kinase 5)
- HEXIM1 (HEXIM P-TEFb complex subunit 1)
- HTR3A (5-hydroxytryptamine receptor 3A)
- ICOSLG (inducible T cell costimulator ligand)
- IFT122 (intraflagellar transport 122)
- INTS1 (integrator complex subunit 1)
- ISG20L2 (interferon stimulated exonuclease gene 20 like 2)
- ITPR2 (inositol 1,4,5-trisphosphate receptor type 2)
- JUND (JunD proto-oncogene, AP-1 transcription factor subunit)
- KCNB1 (potassium voltage-gated channel subfamily B member 1)
- KCNE1 (potassium voltage-gated channel subfamily E regulatory subunit 1)
- LAMC3 (laminin subunit gamma 3)
- LLGL1 (LLGL scribble cell polarity complex component 1)
- LRRC15 (leucine rich repeat containing 15)
- MAN2A2 (mannosidase alpha class 2A member 2)
- MAP2K3 (mitogen-activated protein kinase kinase 3)
- MAP3K19 (mitogen-activated protein kinase kinase kinase 19)
- MAPRE2 (microtubule associated protein RP/EB family member 2)
- MEAK7 (MTOR associated protein MEAK7)
- MEF2D (myocyte enhancer factor 2D)
- MICAL2 (microtubule associated monooxygenase, calponin and LIM domain containing 2)
- MMP3 (matrix metallopeptidase 3)
- MTHFR (methylenetetrahydrofolate reductase)
- MYH11 (myosin heavy chain 11)
- MYOM2 (myomesin 2)
- MYT1 (myelin transcription factor 1)
- NCOR2 (nuclear receptor corepressor 2)
- NEO1 (neogenin 1)
- NOD2 (nucleotide binding oligomerization domain containing 2)
- NR2E3 (nuclear receptor subfamily 2 group E member 3)
- NR2F6 (nuclear receptor subfamily 2 group F member 6)
- NSUN6 (NOP2/Sun RNA methyltransferase 6)
- PDE3B (phosphodiesterase 3B)
- PDIA2 (protein disulfide isomerase family A member 2)
- PDLIM3 (PDZ and LIM domain 3)
- PPARD (peroxisome proliferator activated receptor delta)
- PPP2R2B (protein phosphatase 2 regulatory subunit Bbeta)
- PTGDS (prostaglandin D2 synthase)
- PTGS2 (prostaglandin-endoperoxide synthase 2)
- QTGAL (queuosine-tRNA galactosyltransferase)
- RAB6B (RAB6B, member RAS oncogene family)
- REEP1 (receptor accessory protein 1)
- RGS1 (regulator of G protein signaling 1)
- RUNX1 (RUNX family transcription factor 1)
- SCN3B (sodium voltage-gated channel beta subunit 3)
- SEMA3G (semaphorin 3G)
- SFI1 (SFI1 centrin binding protein)
- SHOX2 (SHOX homeobox 2)
- SIX3 (SIX homeobox 3)
- SKAP1 (src kinase associated phosphoprotein 1)
- SLCO1B1 (solute carrier organic anion transporter family member 1B1)
- SPSB3 (splA/ryanodine receptor domain and SOCS box containing 3)
- SRRT (serrate, RNA effector molecule)
- TAPT1 (transmembrane anterior posterior transformation 1)
- TAS2R10 (taste 2 receptor member 10)
- TBC1D1 (TBC1 domain family member 1)
- TCP10L3 (t-complex 10 like 3 (pseudogene))
- TET3 (tet methylcytosine dioxygenase 3)
- THRB (thyroid hormone receptor beta)
- TP53I11 (tumor protein p53 inducible protein 11)
- TRIM15 (tripartite motif containing 15)
- TUBA3D (tubulin alpha 3d)
- UST (uronyl 2-sulfotransferase)
- VAV2 (vav guanine nucleotide exchange factor 2)
- YY2 (YY2 transcription factor)
- ZNF41 (zinc finger protein 41)

Decreased expression (99):
GPATCH2 ADPRM ZNF112 HLA-DMA SLC20A2 MON1B PLCB3 SYT17 PRR7 ZNF551 USP8 SPIN1 RTL10 CPEB1 NFKBIL1 MUC3A NTSR1 NPY1R RAD51AP1 B3GNT3 ZNF350 QTRT1 MX1 TRPV1 MAGEF1
ENTPD5 GTF3C4 WDR76 ZC3H12A DEPTOR HOXA1 AMT PLEKHA2 AEN RNPEPL1 CDT1 DAPP1 MB MYL5 ZNF770 NUP62CL MOXD1 PHF11 MTMR12 ZHX2 MED18 ZNF286A VEZT VASH2 CYP20A1
LY86 MXRA8 IFI6 TEAD1 IER3IP1 C5 FGGY SMG1 H4C3 COBL MOCS3 IL17RA ZNF230 GUSBP3 CIAO3 AVEN ABCA7 H1-3 ZNF253 GNA14 H2AC14 ARHGAP12 BEX1 TMEM53 HOXB9
DCAF17 MGC12488 GINS4 SMPDL3B THBS3 FSD1 GSTCD CEBPA MAP6D1 SLC9A7 SPSB1 RASA2 PHKG2 MANBA PAK6 NOC4L UTP20 LINS1 HSD17B14 PRKAR2B STX18 CEP295 DDX31 CCDC68
